Set: BE-47-IP08_1uM
Species: Homo sapiens
Database: Harmonizome dataset NIBR DRUG-seq U2OS MoA Box Gene Expression Profiles
Description: Dose=1uM, Acifran, GPR109A agonist targeting HCAR2 (Novartis, 51576)
Link: https://pubchem.ncbi.nlm.nih.gov/compound/51576
Set type: drug perturbation
Association: gene-drug perturbation associations by differential expression of gene following drug perturbation
Measurement: gene expression by RNA-seq

Increased expression (11):
- BLOC1S1 (biogenesis of lysosomal organelles complex 1 subunit 1)
- RNF181 (ring finger protein 181)
- LOC112694756 (uncharaterized LOC112694756)
- TCEAL7 (transcription elongation factor A like 7)
- TMEM258 (transmembrane protein 258)
- PSMD12 (proteasome 26S subunit, non-ATPase 12)
- NAA38 (N-alpha-acetyltransferase 38, NatC auxiliary subunit)
- PRAF2 (PRA1 domain family member 2)
- APRT (adenine phosphoribosyltransferase)
- RHOG (ras homolog family member G)
- RPL41 (ribosomal protein L41)

Decreased expression (4):
- RPL11 (ribosomal protein L11)
- RPL30 (ribosomal protein L30)
- NME2 (NME/NM23 nucleoside diphosphate kinase 2)
- NUP214 (nucleoporin 214)
